# SRF KD MOUSE GSE1948 CREEDSID GENE 1156 UP

Organism: Mus musculus (genes given as human orthologs)
Source: ChEA3 benchmark signatures
Content: genes that go up after a single transcription factor is knocked out, knocked down or overexpressed (GEO study)

Genes (191):
TAF10 KLF4 RPS27A DCTN1 H3C11 RPL41 NDUFB7 CHCHD10 RPS12 PDGFA FABP3 RPL37A RPL3 H3C3 RABGGTB PSMD3 MT2A PLTP CTSD RPS10 GRN NUCLEOLIN MT1A CDC5L RPLP1
SYNGR1 RPL6 EWSR1 MCM5 TBX3 TUBA1C UQCR10 UQCRC1 PSMD1 SCAMP3 POLR2A UBTF KAT2B S100A13 SRRT IFITM2 SHKBP1 GAPDH TOP2A POLD1 RACK1 MOV10 RPS3 LAPTM5 MYBL2
RPL27A HUWE1 TFCP2L1 HDGF PARP1 ALPL COX7C ASNS RPL8 FN1 KLF2 SFMBT2 YES1 NOP56 GSK3A CST9 ACVR2B VPS28 RPS26 DYNC1H1 EIF3G HSP90AB1 DDB1 TUBB2A HAT1
ELP3 RPL23A AGO2 STRN4 RPS2 ATF4 CHAF1A RPL14 CISD1 SMARCC1 SLC25A39 CALM2 PMEL RPL37 FKBP8 RPS7 PABPC1 SLC2A3 TCOF1 AP3D1 SPRR1B TKT RPS24 RPS28 APOE
NPM3 KIF22 CKB RPL19 SNHG1 TRH UBB ANAPC5 EEF2 GJB3 SOD1 COX7B DNPH1 ADPRH CTSA RPL28 NR0B1 CHD4 HSP90AA1 SPNS1 PTGES3 UHRF1 COX6A1 PPDPF IGF2BP2
HSPA8 PALD1 DTX1 FBXO15 ABCF1 TCL1A RPL34 POLR2F DPP7 RPLP0 KLF10 TPT1 SOCS2 H2AC6 GSTA4 BRI3 RPS19 BRD4 KLF9 LAS1L RAB5A SLC29A1 H1-10 PRKCSH MYO10
PRDX1 RPL5 HCK RPL7A TFAP2C YBX1 GUCA2B PPIA NDUFV1 VARS1 NDUFA7 RPS23 CNOT1 TRIM28 POLD2 TUBA1B NAPSA PCK2 SQSTM1 LARS1 ITCH PTTG1 RPS6 H2AZ2 EEF1A1
LDHB TNIP1 RPS4X NDUFB5 RPL36 RPL10 TLE3 THRSP RPL10A RPL13 GLMP SEC16A SF3B2 APOC1 DHX30 MRPL52
